Organism: Homo sapiens
Source: Enrichr library RNAseq Automatic GEO Signatures Human
Set type: genes differentially expressed between conditions of a GEO RNA-seq study

Up-regulated or higher (250):
ABCB6, ADD3, AGPAT5, AHNAK2, AK4, AKAP10, AKAP12, ANKRD12, ANKRD37, ANKZF1, ANO7, APLN, ARFGEF3, ARHGAP45, ARHGEF37, ARK2C, ARL10, ARLN, ARRDC3, ASPH, ATG9B, AVPI1, B3GNT4, BARX1, BHLHE40,
BHLHE41, BICDL2, BNIP3, BNIP3L, BNIP3P1, C8orf58, CA12, CA9, CACHD1, CALHM6, CCL28, CCSAP, CDK18, CFAP20DC, CFAP96, CIART, CLCNKA, CLDN3, CLK3, CNOT8, CPNE5, CRABP2, CRKL, CUL4B, DARS1,
DDIT3, DDIT4, DDN, DHRS13, DHX32, DIPK2A, DLG4, DNAJB13, DOC2A, EEF1AKMT3, EFNA3, EGFR, EGLN1, EGLN3, ENO1, ENO2, ERO1A, ERRFI1, ETS1, FAM110C, FAM13A, FAM162A, FAM216A, FAM219A, FAM47E-STBD1,
FBXO41, FER1L4, FGF11, FHIP1A, FNIP1, GALNT18, GBE1, GGA2, GPI, GPR146, GPR160, GPT2, GYS1, HILPDA, HK1, HK2, HLA-V, HMGCL, HOXA13, HSF4, ICAM5, IGFBP3, INHBB, INSIG2, IRS2,
ISM2, KALRN, KBTBD11, KCNC3, KCTD11, KDM3A, KDM4B, KDM6B, KIAA1958, KISS1R, KRABD4, LDHA, LGALS8, LNPK, LOX, LOXL2, LPIN3, LRAT, LRRC41, LRRC58, MAP3K15, MIMS1, MLLT3, MNMIP1, MPI,
MSANTD3, MTFP1, MUC1, MXI1, NCKIPSD, NDRG1, NFATC4, NFIL3, NIM1K, NOL3, NUDT18, OPTN, OSER1, P2RY11, P4HA2, PAM, PCP4L1, PDK1, PEX11A, PFKFB3, PFKFB4, PFKL, PFKP, PGK1, PGM1,
PHF3, PIAS2, PIM3, PLEKHA2, PLIN2, PLXNB3, POFUT4, POU5F1, PPAN-P2RY11, PPFIA4, PPP1R13L, PPP1R3B, PPP1R3C, PPP1R3E, PPP2R5B, PRELID2, PRSS53, PRSS8, PRTN3, PSD3, PTER, PTGS1, PTH1R, RAB20, RAB3A,
RASSF1, RBPJ, RIMKLA, RIOK3, RIT1, RLF, RNASET2, RNF122, RNF217, RNF24, RNMT, RORA, RP1-152L7.5, RP11-155G14.5, RP11-61L23.2, RP11-903H12.5, RRAGA, RRAGD, RYBP, SAP30, SARDH, SDAD1P1, SEC14L6, SEMA5B, SERTAD2,
SFMBT2, SFXN3, SH3BP2, SLC1A1, SLC25A36, SLC25A42, SLC29A4, SLC2A1, SLC2A3, SLC2A5, SLC35E1, SLC7A5, SMAD9, SNX33, SPAG4, SPICE1, SPRY1, STBD1, STC1, STC2, SYTL2, TANC2, TBC1D9B, TCAF2, TCAF2P1,
TCEA3, TET1, TMEM45A, TMEM74B, TNFRSF14, TNIP1, TRAM2, TRIM9, TRIT1, UBE2O, USP37, VEGFA, VLDLR, WFDC3, WFS1, WHAMMP3, WSB1, YEATS2, ZBTB25, ZC3HAV1L, ZHX2, ZNF292, ZNF395, ZNF84, ZP1

Down-regulated or lower (250):
AAGAB, ABCE1, ABCF2, ACOT9, ACTL6A, ADAT1, AEN, AFAP1L2, AHSA1, AKIRIN1, AMD1, ANAPC7, ANKRD52, ANXA7, AP1S3, ARL4A, ARSB, ASRGL1, ATIC, ATP6V0A2, ATP6V0D1, B3GNT2, BTBD10, C11orf98, C1orf122,
C1orf216, C2CD2L, CAD, CCDC117, CCN2, CCND1, CCND3, CCT6A, CDC123, CDC25A, CDK2AP2, CHAC2, CHD4, CHPF2, CHUK, CMTM6, COA7, CPSF2, CTPS1, CUL3, DDX3X, DDX5, DHX33, DKC1, DNAJA1,
DNAJB1, DNAJB11, DOCK4, DOLK, DSCC1, DYNLL1, E2F4, EFR3A, ELAC2, ELMO2, ENTPD7, EOGT, ETF1, EXTL3, FBXL18, FERMT1, FICD, FLAD1, FOXK2, FUCA1, FYTTD1, GALNT10, GFM1, GOT1, GPATCH4,
GRHL1, GSKIP, GTF2H2, GTF2H2C_2, GTF3C6, GTPBP4, H2AX, H2AZ1, HNRNPAB, HSPA1B, HSPA5, HSPA8, HSPH1, HYAL2, ICMT, ID3, IDH3A, IPO13, KIFBP, KITLG, KLC2, KLHL18, LARP4, LIMK1, LINC02693,
LMO4, LRRN4, LSM10, MAP7D1, MAPKAP1, MAPRE1, MARS1, MARVELD2, METTL21A, MPV17L2, MRPL51, MT-ATP6, MT-ATP8, MT-CO2, MT-CO3, MT-CYB, MT-ND1, MT-ND2, MT-ND3, MT-ND5, MT-ND6, MTA2, MTATP6P1, MTND2P28, MTOR,
MYBBP1A, NAA60, NADK, NDUFC2, NDUFS6, NECTIN1, NF2, NFYA, NGRN, NIP7, NIPA2, NOL6, NOP2, ODC1, OGFOD1, PACC1, PAQR3, PCNX3, PDCD11, PGAM5, PHLPP2, PI4K2A, PIGW, PIK3R3, PIP4K2C,
PNO1, POC1B-GALNT4, PODXL, POLR1A, POLR2K, POLR3B, POP5, PPIL1, PPP2CA, PPRC1, PRDM5, PREB, PRMT3, PSEN2, PSMD1, PSME3, RAB5IF, RABIF, RANGAP1, RCBTB1, RCN2, RFK, RIOK1, RIOX1, RNASEH1,
RPP40, RPS6KL1, RRP1B, RUVBL1, SAMD12, SAMHD1, SCRIB, SDF2L1, SEC16A, SEPHS2, SFPQ, SIRAL1, SIX4, SLC25A13, SLC25A32, SLC25A33, SLC25A35, SLC25A44, SLC26A2, SLC27A4, SLC35B4, SLC35D1, SLC38A12, SLC43A2, SLC45A4,
SLC46A3, SLC52A2, SLC5A6, SLC7A2, SLC7A6, SNAPC5, SPRING1, SPRTN, SRA1, SRM, SRPRA, SRPRB, STK40, STRAP, SYNC, SYNGR2, TAF13, TCP1, TFRC, THAP12, TIGAR, TIMM17A, TM7SF2, TOR1A, TOR3A,
TP53RK, TRAPPC14, TRIM27, TSEN15, TSPAN17, TSPYL1, TSPYL4, TTF2, TTL, TTPAL, TXLNA, UBTF, URB2, USP38, USP44, UTP11, VCP, WDR12, WDR4, WDR62, WDR77, YRDC, YTHDF1, ZNF689, ZNHIT6

Gene set: Hypoxic Inflammatory Renal Injury GSE70544 1
Study: GSE70544
